Organism: Mus musculus
Source: Enrichr library HDSigDB Mouse 2021
Set type: gene signatures collected for Huntington's disease research
Resource: https://www.hdinhd.org/

Genes (79):
Actb Actg1 Ap2a1 Ap2a2 Ap2b1 Ap2m1 Ap2s1 Cacng2 Calm1 Calm2 Calm3 Camk2a Camk2b Camk2d Camk2g Cplx1 Cplx2 Dlg4 Dlgap1 Dnm2 Dnm3 Epb41l1 Exoc4 Gria1 Gria2
Gria3 Gria4 Grin1 Grin2a Grin2b Grin2c Grin2d Grip1 Gripap1 Gucy1a1 Gucy1a2 Gucy1b1 Gucy1b2 Hap1 Homer1 Htt Kif5a Kif5b Kif5c Myo5a Myo5b Napb Nos1 Nsf Nsg1
Pick1 Prkaca Prkacb Prkca Prkcb Prkcd Prkce Prkcg Prkch Prkci Prkcq Prkcz Prkd1 Prkd2 Prkd3 Prkg2 Rab11a Rab11fip2 Rab4a Rab4b Shank1 Shank2 Shank3 Snap23 Sqstm1
Stx12 Ush1c Vamp2 Wrn

Gene set: Constitutive And Activity-Dependent Synaptic AMPA Receptor Delivery In HD CHDI114
